Fli1 (DataSet_11_288)
Mus musculus, KnockTF

Method: differential expression after knockdown or knockout of a transcription factor or cofactor; direction is not given

Most changed genes, in the source's order (500):
Bace2, Ephb3, Lrrk2, Trat1, Gcm2, Dmc1, Tfcp2l1, Tdh, Tprg1, Magee2, Zfp629, Cdh5, Fgd2, Serpinb1a, D630045J12Rik, Olfml2a, D130043K22Rik, 3300002I08Rik, Hap1, Gas6, Ctnnd2, S100a9, Gspt2, Plekha7, Muc20,
Lcn2, Trim72, Lgi2, Itga1, Asprv1, Tktl1, Matn2, S100a8, Cc2d2a, Slc45a3, Meis1, Psd3, Col5a3, Slc35d3, Klra9, Zfp354c, Nodal, Sostdc1, Ttyh2, Aldh3b1, Maoa, Ltf, Hlx, Fcer1a, Cables1,
Fn1, Pacsin3, Adamtsl5, Pdzd2, Cd109, Kcnc1, Myl10, Klra6, Rimkla, Prss34, Arhgef5, Mcpt8, Zeb1os1, Aicda, Cbfa2t3, Ctla2a, Itgb4, Hgfac, Gzmf, Hbegf, Cpa3, Plaur, Aif1l, Camk2n2, Ifitm1,
M1ap, Zfyve28, Xylb, Col6a2, Mill2, Sox5, Pik3c2b, Cpxm1, Efcab6, Zfr2, Tanc2, Igsf5, Slc16a4, Gpat2, 9130230L23Rik, Irak3, Skida1, Tbxas1, Pla2g4f, Fnip2, Mmp11, Plekhh3, Art3, Nccrp1, Adam22,
Tnfsf10, Epha8, Tmem255a, Trim45, Efna4, Hemgn, Bbs5, Dnajc6, Tnfrsf21, Rps6ka6, Oplah, Brdt, Gm15787, Atp6v0a1, Ppp1r3g, Zfp105, Ctxn1, Cpm, Zswim5, Bmp7, Lamc2, Dhrs9, Celf4, Tnfrsf25, Acoxl,
Clcn2, Pdia5, Pik3r6, Spns2, Klra4, Ccr9, Cyp2s1, Il21, Il31ra, Sema4b, Nfix, Cd46, Stox1, Slc2a6, Far2, Atrnl1, Ptger3, Itgam, Slc6a19, Slc38a5, Sowahc, Apol10b, Kctd12, Ebi3, Dpf3,
Slc6a13, Map10, Pcsk1, Ppbp, Tmem121, Itgb5, Spry2, Acacb, Slc4a11, Pde4c, Csf2, Evpl, Klra1, Cdc42bpg, Colq, Flna, Zbtb47, Ropn1l, Pla2g7, Alox5, Slco5a1, Kcnu1, Trpm6, Sfmbt2, Nos1,
Rassf6, Pcdhgc4, Mmp10, Cttn, Ggt7, Faxc, Ms4a3, Piezo1, Dnase1l3, Tmem204, Sh2b2, Rpph1, Vangl1, Cd300a, Lamb2, Rnd1, Itpripl2, Esr1, Tmem37, Arhgef11, Zbtb46, Clip2, Slc4a1, Itpka, Shf,
Acer1, Col23a1, Cdkl2, Cd83, Samd14, Bst1, Phxr4, Nucb2, Hlf, Tfr2, Map6, Ier5l, Akr1b8, Gm6578, Chml, Slc7a8, Raver2, Capn3, Myo10, Selenbp1, Epcam, Ing4, Fhl4, Tspan17, Tmcc3,
Tcf7, Aqp1, Tal1, Myo1d, Prss50, Pcdhgc5, P2rx7, Ica1l, Gm5431, Pou5f2, Zscan18, Prdm10, Enthd1, Ppic, Cacna2d4, Oaf, Styk1, Tacstd2, Cpq, Sema6b, Igfbp7, Hspa1b, Rfx2, Ebf1, Endou,
Col10a1, Fhit, C1qtnf4, Tmie, Col18a1, Gp1bb, Tnfsf8, Gm12253, Comp, Dok3, Lmbr1, Mpp2, D5Ertd605e, Rab4a, Arrdc4, Ankrd50, Tmem8b, Dclk1, Kcnmb4, Ubtd1, Trim2, Klrb1c, Tmem221, Il23r, Ptpn4,
Cnr2, Pls1, Serp2, Ripply3, Ncam1, E230016K23Rik, Pik3c2a, Ret, Plod1, Igsf9b, Neb, Klrb1f, Bend5, Hp, Yes1, Snai2, Cd59a, Slc22a23, Acot11, Id3, Klhdc9, Myh10, Clip3, Iqcg, Calcrl,
Lpl, Emid1, Tbc1d4, Prss41, Igfbp4, Fzd6, Bend6, Cxxc5, Kifc3, Ttc8, Akap19, Nlrp6, Klhl23, Lmbrd2, Mnmip1, Epor, Nkd2, Rnf208, Cdk5r1, Actn3, Arhgef12, Nxnl2, Trim16, Alpk2, Flnb,
Mpo, Il1r2, Ccl3, Kntc1, Stau2, Cnot1, Lrfn1, Trpc1, Fcgr4, Klra13-ps, Ccl1, Neu3, Tmem132a, Rap2a, Nhsl2, Rapgef3, Cst6, Ifitm2, Rell1, Ccdc141, Hsd17b11, Prdm16, Dlg4, Ca13, Akap5,
Muc13, Fam174b, Rasd1, Efcab9, Klrb1b, Slc7a11, Mzb1, Myo18a, Zfp947, Trnp1, Cxadr, Cyp4f41-ps, Entpd1, Tle1, Slc15a3, Brca1, Angpt1, Lypd6b, Nudt11, Klra7, Zfp280b, Ahr, Cstad, Spink2, Myl9,
Tmc4, Fam78b, Rab44, Sgk3, Amdhd1, Cdkn2a, H2-Ab1, Tubgcp6, Yod1, Rap1gap2, Kit, Polq, Prdm5, Slc25a21, Mast4, Tesk1, Fam221a, Lingo1, Trib3, Ccdc167, Prg4, Slc35f5, Klf1, Cyp4f18, Tbc1d24,
Pogk, Cdh24, Sec16a, Tmem220, Neto2, Wdr81, Sh2d5, F830016B08Rik, Cxcl10, Hesx1, Card6, Ctla2b, Trps1, Rgs18, Hpdl, Zfp870, Tacr1, Trp53inp2, Sema6c, Cacnb4, Disc1, Kif13a, Ddx43, Rfx4, Ppm1n,
Zfp467, Agl, Tmem158, Tmem106a, C1galt1, Gramd1c, Abhd14b, Frmd6, Eef2k, Bri3, Calcoco1, Cotl1, Emp1, Uhmk1, Notch1, Tom1l1, Tha1, Wdr95, Havcr2, Tppp3, Airn, Zfp385a, Dll1, Slpi, Ifngr2,
St3gal3, Gpr87, Podnl1, Mmd, Slc16a13, Sh3bp5, Rab3b, Osr2, Tmem205, Ap1s2, Mctp1, A930016O22Rik, Zxdb, Nbeal2, Ppp2r3a, Gm1123, Rad9b, Sh3bp4, Lmtk2, Pcdhgb6, Ccdc82, 5830418P13Rik, Abca2, Il11ra1, Msrb2,
Ccdc112, Cyb561, Ckap4, 1110038B12Rik, Gfi1b, Fsd2, Aqp9, Rhob, Bphl, Cd72, Atr, Whrn, Dnm3, Ptprv, Tmem79, Hycc1, Lamc1, Zfp712, Notch4, Tubb1, Pisd-ps1, H2-Ob, Pdp1, Cxcl16, Rps6ka2
